Organism: Homo sapiens
Source: Enrichr library LINCS L1000 Chem Pert
Set type: genes differentially expressed after treatment with a drug or compound
Resource: https://clue.io/

Up-regulated or higher (63):
- NRP1 (neuropilin 1)
- ING1 (inhibitor of growth family member 1)
- APOOL (apolipoprotein O like)
- ABCC6 (ATP binding cassette subfamily C member 6)
- IL27RA (interleukin 27 receptor subunit alpha)
- SNTB2 (syntrophin beta 2)
- ITGA2B (integrin subunit alpha 2b)
- KBTBD11 (kelch repeat and BTB domain containing 11)
- PSMG1 (proteasome assembly chaperone 1)
- CRTAP (cartilage associated protein)
- CDK5R1 (cyclin dependent kinase 5 regulatory subunit 1)
- PAX8 (paired box 8)
- SPAG1 (sperm associated antigen 1)
- SEC61A2 (SEC61 translocon subunit alpha 2)
- CD40 (CD40 molecule)
- HTR3A (5-hydroxytryptamine receptor 3A)
- PGRMC1 (progesterone receptor membrane component 1)
- HLTF (helicase like transcription factor)
- CSN2 (casein beta)
- DAG1 (dystroglycan 1)
- CDC42 (cell division cycle 42)
- CMPK1 (cytidine/uridine monophosphate kinase 1)
- HUNK (hormonally up-regulated Neu-associated kinase)
- KCNJ5 (potassium inwardly rectifying channel subfamily J member 5)
- EMG1 (EMG1 N1-specific pseudouridine methyltransferase)
- ELSPBP1 (epididymal sperm binding protein 1)
- LMO4 (LIM domain only 4)
- ITGB1BP1 (integrin subunit beta 1 binding protein 1)
- KIF5C (kinesin family member 5C)
- INTS9 (integrator complex subunit 9)
- NSUN6 (NOP2/Sun RNA methyltransferase 6)
- SMC3 (structural maintenance of chromosomes 3)
- GALR2 (galanin receptor 2)
- EXT1 (exostosin glycosyltransferase 1)
- SYT11 (synaptotagmin 11)
- DMWD (DM1 locus, WD repeat containing)
- EPS15 (epidermal growth factor receptor pathway substrate 15)
- RETREG2 (reticulophagy regulator family member 2)
- DTL (denticleless E3 ubiquitin protein ligase adapter)
- CMAS (cytidine monophosphate N-acetylneuraminic acid synthetase)
- RBCK1 (RANBP2-type and C3HC4-type zinc finger containing 1)
- ABCC8 (ATP binding cassette subfamily C member 8)
- NR3C1 (nuclear receptor subfamily 3 group C member 1)
- INF2 (inverted formin 2)
- TMEM267 (transmembrane protein 267)
- BEX4 (brain expressed X-linked 4)
- CCL4 (C-C motif chemokine ligand 4)
- LOXL1 (lysyl oxidase like 1)
- IDH3G (isocitrate dehydrogenase (NAD(+)) 3 non-catalytic subunit gamma)
- RANBP9 (RAN binding protein 9)
- CEP97 (centrosomal protein 97)
- CCDC22 (CCC complex scaffolding subunit CCDC22)
- C1orf56 (chromosome 1 open reading frame 56)
- PRKG1 (protein kinase cGMP-dependent 1)
- IDH3A (isocitrate dehydrogenase (NAD(+)) 3 catalytic subunit alpha)
- GFAP (glial fibrillary acidic protein)
- HTT (huntingtin)
- CREB3L1 (cAMP responsive element binding protein 3 like 1)
- ACKR4 (atypical chemokine receptor 4)
- CPNE3 (copine 3)
- NR0B2 (nuclear receptor subfamily 0 group B member 2)
- HNRNPA3 (heterogeneous nuclear ribonucleoprotein A3)
- SHTN1 (shootin 1)

Down-regulated or lower (98):
ABLIM1, ADAM12, ADAM28, AGRN, AKAP6, AKR1B1, ALDH4A1, ALG12, ALX3, AMACR, AP2S1, AP3S2, APOC1, AQP1, ARHGAP22, ARHGAP35, ASIC2, ASMTL, ASPHD1, ATP2C1, ATP6V1C1, ATRAID, ATXN7L1, BAHCC1, BBIP1,
BHLHE40, BLCAP, C10orf95, C5, CA4, CARMIL1, CCL19, CCL5, CCR9, CCT8L2, CD24, CDC42BPA, CDC45, CEP83, CHMP1B, CLEC4M, CMKLR1, CTF1, CYP3A7, DDIT4, DENR, DEPDC5, DICER1, DKK3, EGFR,
EHD1, EHMT1, EPHA3, FAM149B1, FAM153A, FOXA2, FZD1, GABBR2, GABRR2, GDPD5, GLP2R, GNA11, GPATCH8, GPR65, HDAC6, HEMK1, HGD, HLA-DMA, HNRNPAB, HSF1, IKBKB, IKBKE, JPT2, KAT6A, KCNMA1,
KERA, KNL1, LCOR, LINC01565, MACF1, MPZL1, NFKBIA, PEG3, PKLR, RAC2, RHOV, RITA1, RUVBL1, SH3BP5, SMNDC1, SOX11, TACC2, TAOK1, TCERG1, TNFRSF21, TRIB1, TSPAN3, ZNF862

Set: CPC006 HCT116 6H-erk inhibitor 11e-0.5
